# PCTP

Organism: Homo sapiens
Source: Harmonizome dataset CM4AI KOLF21J CRISPRi Gene Perturbation Atlas
Set type: gene perturbation
Association: gene-gene perturbation associations by differential expression of gene A following perturbation of gene B
Measurement: gene expression by RNA-seq

phosphatidylcholine transfer protein.  (NCBI Entrez Gene Database, 58488)

Increased expression (229):
PCDHB11, SLCO2B1, PTGER2, ITGB3, PLSCR1, ACSBG2, NME5, TEX38, KCNJ9, TTC16, NPIPB8, FAM167B, NOX3, KLHL1, PCDHA3, OLFML1, SLC6A13, CCDC154, SERPINA5, TMPRSS11D, RRH, TCAP, KCNA3, OR6J1, IL2RA,
GCNT3, TMEM190, MPL, FAM240C, TDO2, SHISA3, ACOT12, KRT86, GOLPH3, TAS2R5, PDILT, GPR4, TSGA13, TCP11L1, FPR1, CIART, OR4D9, TNFSF15, OAS1, FPR2, TAS2R31, PRDM16, CPLX1, ALDH7A1, DSG4,
HGD, GLRA3, CCDC68, TIMM9, TUBB8, HES3, TMEM151A, GNG13, OR51T1, STOML1, TXNDC2, OLIG3, NANOS3, UBE2U, PAX9, CCIN, CATSPERT, BTBD7, HBG2, MGAM, ASB11, NEURL1, ADRB3, NHLH1, BDKRB1,
SRPK3, BMAL2, GPRASP3, TRARG1, OR1R1, CIMAP2, LOC124900467, AKAIN1, H3C12, CLEC20A, CGB3, RNF227, CIROP, TMEM276-ZFTRAF1, TYW5, LY6K, GLP2R, C1QL2, KLRF1, PGC, SLC22A25, OLAH, GOLGA6L4, C3orf80, TRIM63,
C1QTNF9, KCNT1, CDKN2A, DYNLRB2, KL, SLC22A8, DYNAP, LTB, WNT9B, NPIPB7, GDF9, C9, TEX101, GSTT2, EBF4, MAB21L1, CGB7, PCDHGA7, LYL1, TEKT1, PPP1R14D, TIPE2, HOPX, PRDM9, CLEC4C,
C16orf78, CTF1, OLR1, MRLN, GP2, ANKRD63, NOX1, CDHR5, NRL, SCML4, PRR35, ITGB2, MEIS1, PLA2G5, SLC17A3, MB, BTG4, GOLGA8R, LY6G6C, SIDT1, CFP, FAIM2, LY6G6D, CRYBA4, SMIM17,
C7orf33, GSTA1, DEFA5, CHST5, RGS8, CCNI2, NYX, ITGAM, NUTM2G, SMCO1, OR5A1, TGM7, FXYD3, ST18, SLC7A5, RNF222, SLC22A9, CD34, KCNJ16, GCM1, ARGFX, SNX14, AGR2, HEPN1, CASS4,
NBPF4, MMP13, FOSB, TPPP, PRSS57, TNFSF9, ANGPTL6, RTP3, PRSS53, CEACAM21, FOXG1, CLCNKB, LAYN, OR4D1, ADGRD1, SLC6A12, UPK1B, SEZ6L, PRPF18, DMGDH, FOXL2, CAMK2B, IMP4, RECQL5, CDH2,
AIM2, C19orf44, STRC, FSCN3, ARHGEF33, FBXL4, ITGB1, EFCAB11, RRAGD, DNER, NUP54, PLEKHA3, RXRA, SYNGR2, BRIX1, TTC21B, S100A11, WNK2, ENOPH1, NOP16, CAPN12, ARHGAP33, PSMD14, PNMA8A, SNRNP27,
GCHFR, POMGNT2, GRPEL1, NEK3

Decreased expression (100):
ARL11 FOSL2 CCDC50 TGFB2 OTUD1 IFI27 COL28A1 PPM1N GDF15 WBP11 TPTE PET100 HCN2 AGA-DT LOC390937 HLF STKLD1 GRHL3 CD19 SYBU ATG9B GPSM1 TRPA1 GSTT4 DEUP1
C1QTNF12 NTMT2 MARCHF10 TRAPPC14 EPOP TNS1-AS1 OTOF ADGRG5 LDB3 FMO1 C9orf43 IFIT1B DUSP13B LOC124904542 RASSF4 CLNK KAZALD1 B3GAT2 ADAM21 P2RY13 NEIL3 MPZL2 NLRP7 DCAF12L2 NACA2
KMO AOC2 TMC3 GSTT2B ZNF213 COL9A1 LXN HAGHL TPO HACD4 SF3B3 GUK1 METTL5 SPDYE2 MXD3 KIRREL2 GIPC1 PLXND1 STRA6 BIRC5 SPSB4 ARHGAP23 ARHGAP31 TKFC FAM53C
RBFOX3 UBE3B MEMO1 ENPP4 FAM171A1 ARF5 CCDC157 ELFN1 FAM43B TMEM69 MRFAP1L1 FKBP7 SCAMP3 C1QL1 RBMX DNAJC18 ATAD1 ADHFE1 EIF2AK1 USP48 C12orf57 ATP2B4 MAN1A2 POLE2 SIKE1
